Organism: Homo sapiens
Source: Harmonizome dataset CMAP Signatures of Differentially Expressed Genes for Small Molecules
Set type: small molecule perturbation
Association: gene-small molecule associations by differential expression of gene following small molecule perturbation
Measurement: gene expression by microarray

Increased expression (100):
LILRA1, ABCG1, H2AC15, NOCT, CENPO, PTPRN2, BTBD7, CAV2, NCS1, SNTB2, RPL23AP32, CAMK2B, MYH14, COX6A2, HDAC6, IFNA16, ACVR1B, PPFIBP1, VEZT, INHBA, PDLIM7, TBCD, NECAB2, LMNA, FGF23,
IGFBP7, RIBC2, SLC1A3, CEACAM21, PRX, ACACB, PLXNB1, CAMK4, ARMC6, TSPAN8, NPFFR1, MAPK8, GSDMD, PKD2L2, DMD, PRB1, CLEC4A, SCN10A, NLE1, APOL3, PDE4C, FARP2, CLIP2, DAB2, METRN,
PCSK1N, MYL4, POU5F1B, ZER1, OR2H2, ADGRB1, GABRR2, UBE3A, CDC42BPA, GLP1R, MUL1, SELPLG, GLYR1, DDAH2, ABCA1, AP3S2, CLTC, IGFBP2, MET, ZFP64, PLSCR3, FN1, NCKIPSD, DZIP3, THAP9,
FBXL7, SLC35A2, RUNX1, RETN, RSU1, DUSP4, RASGRP2, CCR4, TAOK2, ATF7, ONECUT2, WNT16, CORT, MLPH, PXN, NUPR1, MAGI2, TGM2, SMARCD1, PODXL2, PLAAT2, INE1, ADTRP, FGFR1, PHF20L1

Decreased expression (98):
BCORL1, DEPTOR, TLR6, H2AC14, MCTP2, EGR2, VPS33A, GPR27, WDR91, MDM4, STXBP1, ZNF8, ZNF155, ZNF225, THOP1, IL18, SH3BGR, SYCP2, DOLPP1, FKBP14, GEMIN8, YY2, SPAG4, HCAR3, ERCC6,
USP19, IGF2BP2, TPM3, GUSBP3, ULBP2, USB1, CCT6B, ALS2CL, USP5, N4BP2L2-IT2, TMEM134, MX1, HOXA1, RPGRIP1L, TIMM50, STIM1, AGPAT3, RNF121, DNAL4, PBX3, PPFIA4, IFIT1, PHC1, PYGB, PADI2,
H4C5, ANAPC2, SKI, SPRYD7, CYP27B1, HERC3, ABHD14A, PLPPR3, DSE, GBF1, HEMK2, DOLK, PARPBP, KANSL1L, XPNPEP3, CLN8, POLR3F, PNRC1, MYH15, TRPS1, BAMBI, FJX1, SLC12A9, EEF2KMT, TNFRSF10D,
MAK, UNC13B, GDAP1, TESK1, IFT56, NFE2L3, ZNF32, KATNIP, RAB17, BRIX1, ENTPD7, PAQR4, SLC16A4, FAM53B, GRAMD1B, RELB, SERGEF, HP, AMT, BIRC3, RHOBTB2, COL15A1, DNAAF2

Set: epitiostanol-2922
